Gene set: Abiraterone acetate_SW1417
Species: Homo sapiens
Database: Harmonizome dataset Tahoe Therapeutics Tahoe 100M Perturbation Atlas
Description: Abiraterone acetate perturbation in SW1417 cell line (Tahoe Therapeutics)
Set type: drug perturbation
Association: gene-drug perturbation associations by differential expression of gene following drug perturbation
Measurement: gene expression by RNA-seq

Increased expression (100):
FTH1, KRT18, SEMA3B, USP3, LOC112694756, TMEM123, DYRK1A, ATP1A4, DSPP, HSPA8, TRIO, TFG, ANXA2, KDM3A, UBR5, FXR1, PUM2, SRRM2, TSC22D2, TRA2A, GNAS, KMT2E, RAD23B, ANKRD11, NDRG1,
ITGB1, MYO1B, SDK1, MKLN1, SLTM, PTPRJ, MED13L, PTMA, CLINT1, PGK1, RYK, SF3B1, STT3B, UBE2C, S100A6, IWS1, PPP1CB, MSI2, TAF1D, SNX9, EIF4H, RASA2, P4HA1, AUH, EIF3H,
BCAR3, CYTH3, MYO5B, PPARG, MTMR3, EWSR1, EZH2, MATR3, ERO1A, CYP2S1, U2SURP, PDCD10, CMTM7, UBE2E2, CCNY, AFDN, EIF2A, MB21D2, RNF145, PRRC2A, TMEM39A, UBQLN1, UBE2E1, TM9SF3, CCNT2,
HLA-C, ARHGAP12, DDIT4, HELZ, WDR43, TGFBR2, CTNNA1, SPNS2, TBC1D8, FNBP1L, SUPT5H, PICALM, XRN2, ASXL1, STRN3, MARCHF6, HBP1, ZNF326, TCERG1, PALS2, ATL2, GNPDA1, YBX1, UIMC1, PLEC

Decreased expression (100):
- GAPDH (glyceraldehyde-3-phosphate dehydrogenase)
- LOC102724023 (glutamine amidotransferase class 1 domain containing 3B)
- HSP90AA1 (heat shock protein 90 alpha family class A member 1)
- NCEH1 (neutral cholesterol ester hydrolase 1)
- MACC1 (MET transcriptional regulator MACC1)
- GPRC5A (G protein-coupled receptor class C group 5 member A)
- PCLO (piccolo presynaptic cytomatrix protein)
- CST3 (cystatin C)
- TMSB10 (thymosin beta 10)
- YWHAZ (tyrosine 3-monooxygenase/tryptophan 5-monooxygenase activation protein zeta)
- EZR (ezrin)
- EIF1 (eukaryotic translation initiation factor 1)
- B2M (beta-2-microglobulin)
- ANKRD12 (ankyrin repeat domain 12)
- NEBL (nebulette)
- PABPC1 (poly(A) binding protein cytoplasmic 1)
- STAT1 (signal transducer and activator of transcription 1)
- RPLP2 (ribosomal protein lateral stalk subunit P2)
- ADNP (activity dependent neuroprotector homeobox)
- RPLP1 (ribosomal protein lateral stalk subunit P1)
- JMJD1C (jumonji domain containing 1C)
- RPS6 (ribosomal protein S6)
- SKAP2 (src kinase associated phosphoprotein 2)
- EGR1 (early growth response 1)
- APLP2 (amyloid beta precursor like protein 2)
- RPS19 (ribosomal protein S19)
- SMYD3 (SET and MYND domain containing 3)
- MBD5 (methyl-CpG binding domain protein 5)
- RPL28 (ribosomal protein L28)
- CTNNB1 (catenin beta 1)
- RPS11 (ribosomal protein S11)
- GOLGB1 (golgin B1)
- CLDN4 (claudin 4)
- ZBTB20 (zinc finger and BTB domain containing 20)
- TBC1D5 (TBC1 domain family member 5)
- RPL23 (ribosomal protein L23)
- ZNFX1 (zinc finger NFX1-type containing 1)
- USP34 (ubiquitin specific peptidase 34)
- GSK3B (glycogen synthase kinase 3 beta)
- VCL (vinculin)
- ROCK2 (Rho associated coiled-coil containing protein kinase 2)
- HNRNPH1 (heterogeneous nuclear ribonucleoprotein H1)
- DSCAM (DS cell adhesion molecule)
- FTL (ferritin light chain)
- AGAP1 (ArfGAP with GTPase domain, ankyrin repeat and PH domain 1)
- RPL7A (ribosomal protein L7a)
- IMMP2L (inner mitochondrial membrane peptidase subunit 2)
- PRELID2 (PRELI domain containing 2)
- PKP4 (plakophilin 4)
- POLR2A (RNA polymerase II subunit A)
- RPL31 (ribosomal protein L31)
- AKAP9 (A-kinase anchoring protein 9)
- BCL2L1 (BCL2 like 1)
- RNF213 (ring finger protein 213)
- VMP1 (vacuole membrane protein 1)
- CALM1 (calmodulin 1)
- PLSCR1 (phospholipid scramblase 1)
- RPL32 (ribosomal protein L32)
- BPTF (bromodomain PHD finger transcription factor)
- ANO10 (anoctamin 10)
- YWHAB (tyrosine 3-monooxygenase/tryptophan 5-monooxygenase activation protein beta)
- TXNRD1 (thioredoxin reductase 1)
- RALGAPA2 (Ral GTPase activating protein catalytic subunit alpha 2)
- EIF2S2 (eukaryotic translation initiation factor 2 subunit beta)
- RPS15 (ribosomal protein S15)
- BRD2 (bromodomain containing 2)
- BCAS3 (BCAS3 microtubule associated cell migration factor)
- TMTC2 (transmembrane O-mannosyltransferase targeting cadherins 2)
- ARL6IP1 (ARL6 interacting reticulophagy regulator 1)
- NCOA7 (nuclear receptor coactivator 7)
- PHIP (PHIP subunit of CUL4-Ring ligase complex)
- FHIT (fragile histidine triad diadenosine triphosphatase)
- ANK3 (ankyrin 3)
- SP100 (SP100 nuclear body protein)
- EXOC6B (exocyst complex component 6B)
- MCL1 (MCL1 apoptosis regulator, BCL2 family member)
- CDK13 (cyclin dependent kinase 13)
- VPS13B (vacuolar protein sorting 13 homolog B)
- EPCAM (epithelial cell adhesion molecule)
- WNK1 (WNK lysine deficient protein kinase 1)
- MT2A (metallothionein 2A)
- IFIH1 (interferon induced with helicase C domain 1)
- MYO1E (myosin IE)
- MAP4 (microtubule associated protein 4)
- GCC2 (GRIP and coiled-coil domain containing 2)
- OXR1 (oxidation resistance 1)
- HM13 (histocompatibility minor 13)
- PLAUR (plasminogen activator, urokinase receptor)
- S100A10 (S100 calcium binding protein A10)
- FHL2 (four and a half LIM domains 2)
- SVIL (supervillin)
- MX2 (MX dynamin like GTPase 2)
- DCBLD2 (discoidin, CUB and LCCL domain containing 2)
- GPHN (gephyrin)
- XRN1 (5'-3' exoribonuclease 1)
- FUS (FUS DNA/RNA binding protein)
- EIF2AK2 (eukaryotic translation initiation factor 2 alpha kinase 2)
- PARD3B (par-3 family cell polarity regulator beta)
- CD9 (CD9 molecule)
- RAPGEF2 (Rap guanine nucleotide exchange factor 2)
